Set: GPRC5A knockdown 96h PC3
Species: Homo sapiens
Database: Enrichr library L1000 Kinase and GPCR Perturbations
Set type: genes differentially expressed after knockdown, knockout, mutation or overexpression of the named gene
Resource: https://clue.io/

Up-regulated or higher (300):
UNC5C, TPM3, PACC1, LRRN2, DVL3, ARHGEF15, HNRNPA3P1, OR10H2, NPHS2, TREH, PLA2R1, CYSLTR1, SIGLEC1, L3MBTL1, MAP7D3, NPAP1, GIPR, FNDC11, KIR2DS1, RPL12, HCG9, ANKRD17, DMC1, PCNX2, MKRN3,
PAX8, LOC57399, ASCL3, NOP14, GSN-AS1, MOS, DHX8, RGS10, PROZ, ZSCAN26, H3-4, RPS6, DNPEP, MYL3, ZNF304, HCRTR1, LETM1, EXOC6B, EYA3, UCP1, RNF17, MC5R, CD40, NRG2, ATP2A1,
IL2, CMKLR2, KDM8, TRMT44, DHPS, ZNF81, DKFZP434C153, RPL6, DOK2, ARL4D, IQCH, EIF3D, ZSCAN12, OR7A17, SPATA31F2P, LIM2, LOC100287483, IL3, BARX2, CCDC28B, MYO7B, KIF26B, EDA, KLHL29, WNT6,
IMPG1, CDC14A, ZIC4, MTNR1A, EPOR, FRMD4B, CD320, RBMXL2, IL4, GPATCH4, OR7A10, NCKIPSD, SNX27, GJA5, FAM215A, PRKAA2, NHERF2, RAPGEF3, RNF122, GH2, XIAP, KATNBL1, TFCP2L1, CYP2R1, TBC1D22A,
TBC1D2B, KRT84, AKAP3, HIF3A, SLC34A1, TACR1, MDM2, CLEC1A, FSTL4, TRPC5, IGHV5-78, TTTY2, MAP3K6, PRO2012, OR1G1, TAS2R13, ALPG, HIVEP3, RPS3A, POP7, FGD1, HAO2, FLJ11292, EPM2A, PMS2P4,
DRD5, OR10H3, OR1A1, SP3P, OR2C1, TMSB10, PNLIPRP1, PDE12, KRTAP9-9, IL1RAPL2, TLL1, RGS6, EFCC1, CRHR1, TAS2R16, TMEM74B, COPS7A, F11, PDZD7, GCNT4, LOC100505960, CETN1, C19orf73, PPBPP2, HPS6,
CNR1, PPP2CB, GNRH1, VAV2, ADTRP, APOL5, RPL5, POLR3D, DNAAF11, POLR2H, HYDIN, GML, KIR2DS4, SIGLEC8, PMCHL1, H3C11, TRIP11, RFPL3S, HTR6, KIR2DL5A, TAS2R7, MAS1, PFKFB4, MLXIP, SBNO1,
INTS11, CINP, AP4E1, TNK1, TPT1P8, GAK, FSCN2, PCID2, ZNF214, AGMAT, SIRPB1, LINC00652, GPR85, FRMD1, P2RX2, VAC14, ZNF250, EDRF1, ZNF749, NSUN7, TMPRSS6, PURG, DNAJA4, LPA, COX10,
SIGLEC6, KRT36, HDAC7, SCUBE3, SLC25A30, MYO15A, UBE2D4, MC2R, KIR2DS3, FBXO21, ANKS1B, DISC1, RPS19, VPS50, ERICH1, F2RL2, C1orf159, OR10J1, ELOA, REG1CP, NADK, BRF2, HS3ST3B1, CAPN10, SLC67A2,
PDE6G, SH3BP2, NAT2, ATF5, FGF16, PCDHA6, TNIP2, BARX1, THSD4, IL4R, DAO, RASSF4, PAPPA2, MAPKAPK5-AS1, CLDN14, ADAM18, LUZP4, SLC5A2, LILRB5, TASOR, FAM224A, SIGLEC7, PCDH11X, PBRM1, FCGR1A,
ARHGAP26, NELFA, REST, MADCAM1, BTNL2, NIF3L1, DFFA, NPRL2, TBX6, RAVER2, ABCD2, MCMBP, ATOH1, KIR2DL3, ANGPT4, PRODH2, SLC2A4, KRT35, ZNF236, SLC12A3, TAB1, DIPK2B, TCP10L, ZFP64, GP5,
BRDT, INF2, TRGV5, TAS2R1, RPL8, LAP3, SLC39A1, TMC7, CHRNE, ABRAXAS2, NHEJ1, OPRM1, KIR2DL1, PSMD9, ATP5MC2, TPI1, ANAPC10, YIPF2, SIRT4, AFF2, KIR2DL2, COL4A6, DGCR11, POU4F3, HAUS5

Down-regulated or lower (300):
RARB OR2B6 SPAG11A FBXO24 MTMR7 OR12D2 CDC25C BPNT1 PRPS1L1 RBMY2FP PCMT1 MAGEB4 ZNF493 TBX5 HNF1A DDO KCNAB3 SCNN1G GABRR1 KCNC3 GPR75 SLC35B1 SRSF3 TPSG1 CCDC177
USPL1 TGFB3 TAPT1 INVS CROCC CD28 SYNGR1 RXFP3 HLA-DRB4 KIF3C SLC9A7 GAB1 PPIA NEUROD4 PSMD5 ZNF132 TRAV8-3 KPLCE INSL6 PLA2G2E CCDC70 NUDCD3 SNTB2 KIR3DX1 NAG18
PCDHB3 ATP1B4 CFAP70 CRYGD PTPN21 NME8 CHRND VN1R1 FGF6 SLC30A5 PCDHA3 URI1 FRK RBBP9 MYL7 ADAMTS20 PPP1R37 KCNJ14 HOXD9 BRAF TAF6L RSPH6A GJA9 FOXD2 RNF2
ZNF224 PPP4R4 GNAI3 DDX10 AKAP5 GRIP1 SNAI1 ARMC7 PWAR5 TOP3A CEMP1 XCR1 PHC3 MUSK ANKRD53 ZBTB43 NIPAL3 PCDHGA3 CCDC57 RUNX2 PDE11A NR2E3 ADAM5 MBTPS2 RARA
ALX4 LYZL6 LOC100129648 LILRP2 FBXW10B FAM66D SAMD4B CYLC2 C22orf31 ADCYAP1R1 NFRKB ELAC1 PRPF4 GAPDH CADM4 HTR4 BIN2 DPY19L1 ZNF407 ZFR2 ADRB1 RIPK1 WNT8B OSM HEXA-AS1
PER2 PARP11 PRDM9 EXOSC1 CFAP68 HMGB1 BFSP2 PCDHA2 RREB1 EPHA5 LOC100131510 ARMC9 HCCS CDKL2 XRCC6 NPAS1 RASA3 ADRA1D ITFG1 CSNK1G1 PIWIL2 HYAL4 PAX3 CRYGC AIPL1
ATP12A ARR3 MIP MTMR8 PRR34 MED25 LRIG2 DLGAP4 ZDHHC17 NAAA INPP5B PHAF1 RFX3 TULP1 CLN8 ARSF MTERF4 CHRNB3 KLHL1 TRIM46 GLE1 CABP2 SMPD1 PRDM11 SPACA1
SCN9A RFX1 HABP4 MYF5 DNAJC13 MTNR1B IMPG2 CRHR2 TEX28 ADAM7 AKAP6 GABRG3 FOXC2 KRTAP2-4 GRIK1 SCN8A MAPK4 TTC21B KCNA2 ADAMTS13 SNRPN GDNF PDE6H CAPZA1 HMX1
PRMT8 DKFZP434A062 CEACAM4 KCNC4 HIF1AN SPN ACSBG1 PCDHGC3 FLJ21369 S100PBP SERPINB13 SENP2 IL37 ST13 IBA57 RARS2 PKD2L1 NFATC1 CHAT PDE1B CASS4 NRF1 PRKD1 FNDC8 POLR2J4
RIC3 SLC7A6 OR5I1 MC3R ZNF174 PCNX1 PJA1 ELP6 GRM5 SCAND2P DDX27 TSPAN32 ITGB1 USP27X PADI4 USP34 DENND4B CHRNA6 CNTNAP2 HCN4 TRPM8 HAP1 POM121L2 IFNA10 GPX5
LLPH CHRNA4 ZNF234 SPTB RGS7 ZNF506 TRPV4 TEDAR TSPYL1 LOC441204 CRYGA DCAKD VWA7 TNR AVPR1A OPN1SW MIR600HG SUPT6H SLC35H1 TACR3 USH2A SLC8A1 LOC644450 RAB30 HNRNPA0
GCK MMP16 CRACDL PRDM12 RCVRN CACNA1G HIC1 SOX30 PICALM TRPC7 AKTIP USP22 AMELX SNRNP27 PCDHA5 RIN3 TRBV10-2 KCNH6 RPS7 CCIN HLA-DOA SGCD HPCA PCDHB8 CDX4
